Gene list: Rnaseq Il-36 Stimulated Keratinocytes GSE96601 1
Species: Homo sapiens
Database: Enrichr library RNAseq Automatic GEO Signatures Human
Study: GSE96601
Set type: genes differentially expressed between conditions of a GEO RNA-seq study

Up-regulated or higher (250):
PLAUR, IRAK2, SCO2, CDC25B, MOXD1, SERPINB1, MINK1, HEPHL1, SGK1, PIM3, TNFAIP2, INHBA, CACHD1, STARD5, CEACAM19, ABCA12, ALOX12B, HSPA5, ELOVL7, ITGAV, ADAM17, NAMPT, SERPINB2, TRIB1, GK,
SLC28A3, HAS3, HCAR2, A2ML1, KLHDC7B, PTPRZ1, MREG, SPRR2E, HYOU1, SLC44A4, C3, PPP4R4, GMPPB, PPP4R1, BID, GADD45A, PTPN12, S100A8, CLMN, CTSC, NOD2, KLHL5, TNFAIP3, MYO1B, ZC3H12A,
DAPP1, SVIL, HSPA13, STEAP4, LCP1, SLC11A2, CSTB, MAP3K8, IL13RA2, CYTH1, EDN1, GOT1, SPINK5, PPARGC1B, CFB, CIMAP1B, IGFBP3, PIGA, GNA15, CRABP2, SYNPO, IFNGR1, SQOR, VPS18, MAFF,
APOL6, GCH1, SERPINB3, HK2, CD24, TMEM132A, ALDH1A3, WWC1, MMP9, XBP1, CLINT1, AMPD3, SEMA3C, IL1A, IL1B, LGALSL, TRIM16, PLAU, FEM1B, TNIP1, HLA-B, STK38L, SPRR2D, PID1, NFE2L1,
TM4SF1, GFPT1, MXD1, CSTA, NCK1, TGFA, SPRR2A, SUSD6, EHF, TFRC, S100A9, IL24, CRB3, ZC3H12C, SOX4, F3, LONP1, CAB39, CFLAR, RELB, GPD2, ZDHHC21, RCN1, SBNO2, IL6ST,
TMEM165, NFKB2, HDAC9, CA12, SLC25A23, CLDN1, NCF2, SOD2, HSD17B2, IL32, SLFN5, SH3RF2, ITSN2, PLA2G4E, MPHOSPH6, C1RL, ULBP2, DDR1, B4GALNT2, SLC8B1, ARL5B, PRDM1, CSNK1A1, GDA, MAOA,
AKTIP, TNFSF10, ARHGEF37, COL12A1, ALDH2, ZSWIM4, TRAF3, TJP2, SMAD1, GSAP, PGLYRP4, ENTPD7, STAT5A, LYN, DTX2, MARK1, SLC9A7, ZNF217, ERO1A, CANT1, TAPBP, CLDN12, SPPL2A, SGPP2, OSMR,
TYMP, DNAJB6, CXCL16, KCNK10, WTAP, IL36G, DHRS3, HCAR3, WIPI1, WFDC5, PDZK1IP1, SH3BP2, TPCN1, RHCG, MPZL2, ATP1B1, OXSR1, LACC1, CLDN7, NFE2L3, MTSS1, ADAM8, CYCS, KLK10, PELI1,
ELF3, SYTL2, ALAS1, NFKBIA, TRPM4, GTPBP2, NPAS2, BCL3, SOX7, NFKBIZ, NIBAN1, AGTRAP, CYLD, IRF1, SOCS1, TMPRSS4, P2RX7, REL, TICAM1, TGM1, WSB1, CYB5R2, C1R, TINAGL1, BIRC3,
VLDLR, BMAL2, BHLHE40, P3H2, IL1RN, RAB27A, N4BP1, C1S, TMEM154, PNPLA8, NIPAL4, IKBKE, ANKLE2, ITGB8, DNAH17, UPK3B, C1QTNF1, BICDL1, ATP2A2, CD47, SLPI, ANXA3, SAA1, WNT4, ROBO1

Down-regulated or lower (250):
ACKR3 ACSF2 ACSL4 ACSS1 ACTA2 ACVR1C ADAMTSL1 ADORA2B AJAP1 ALCAM ALDH3A2 AMIGO2 ANKRD33B APCDD1 AQP3 ARHGAP18 ARHGDIB ARHGEF19 ARL4C AXL BCAM BEX3 BGN BOC BTBD16
BTBD2 C14orf132 C1QTNF6 CAMK2N1 CASP1 CAV1 CAVIN1 CCDC3 CCND1 CCND2 CD109 CD276 CDT1 CHN2 CHST3 CKB CLSTN1 CLU CMBL COL18A1 COL6A1 CPA4 CPVL CRIP1 CRIP2
CTDSPL CTSV CUTA CX3CL1 CXCL14 CYBRD1 DCBLD2 DDAH1 DENND5B DKK1 DKK3 DPYSL2 DUSP4 ECI2 EFNB3 EHD2 EMP1 EMP3 ENTPD2 ERCC1 ERCC6 ESYT1 ETV5 EXTL2 F2R
FAT4 FBLN2 FGD1 FGFR1 FHL3 FKBP5 FLNC FN1 FTL GAS6 GIT1 GJC2 GLUD1 GNB5 GOLIM4 GPR153 GPX3 HMGA2 HPCAL1 HSPA2 HTRA1 ID3 IFI30 IGF2BP2 IGFBP4
IGFBP5 IL17RE IL6R INF2 IRS1 ITGA3 ITGA5 ITGA6 ITGB4 ITGB5 ITM2A ITM2C JADE2 JAG2 KCNMA1 KRT14 KRT15 KRT5 LAMB4 LANCL1 LFNG LGALS1 LIG1 LRIG1 LSP1
LTBP1 MARCHF4 MEGF6 MFAP5 MISP MMP3 MOB3B MRC2 MST1R NEK6 NFIX NID1 NOS1 NQO1 NR2F2 NRM NT5E NTM NTSR1 NYNRIN OLFML2A ORAI3 PAK1 PALM PCDH7
PDGFA PFN2 PHYHIP PIK3R2 PKP2 PLCD3 PLEK2 PLEKHA6 PNMA8A PODXL PRICKLE1 PROC PRSS23 PTGS1 PTHLH PXN PYGB RAB7B RAMP1 RARA RGCC RGS14 RHOBTB2 RIN1 RTL10
RTN4RL1 S100A10 SALL2 SCARA3 SCD SCUBE2 SDC3 SEMA3D SEMA3G SERPINE1 SERPINH1 SERTAD4 SESN3 SFRP1 SFXN3 SH2D5 SH3TC1 SKP2 SLC16A5 SLC1A3 SLC20A1 SLC27A1 SLC27A3 SLC6A8 SLC7A8
SLITRK6 SMARCA1 SNCA SOD1 SOX12 SOX6 SPARC SPON2 SSBP3 STEAP3 STK32B STMN3 STON1 SULF2 SYT12 SYT8 TCF4 TEX2 TFDP2 TGFBI TGFBR2 TGFBR3 TH THBS2 THRA
TIMP1 TIMP3 TKT TMEM164 TMT1A TNNI2 TNS1 TNS3 TNS4 TP53AIP1 TP53I11 TP73 TPM2 TRIM2 TSPAN4 TSPAN9 UCP2 VAV2 VAV3 VDR WLS WNT3 WNT7A ZNF395 ZNF488
